# CRCGN017_MCF10A.WT.HP_24H:L16

Organism: Homo sapiens
Source: Harmonizome dataset Carcinogenome Chemical Perturbation Carcinogenicity Signatures
Set type: small molecule perturbation
Association: gene-small molecule perturbation associations by differential expression of gene following small molecule perturbation
Measurement: gene expression by L1000 assay

ethyl methanesulfonate 101.3 um perturbation at 24 h in MCF10A.WT.HP (Carcinogenome)

Increased expression (17):
AGR2, PTGS2, FKBP14, NFKBIE, VGLL4, IKBKB, TIAM1, IGHMBP2, DYRK3, DNAJB2, TSR2, RRS1, MSL1, SMARCD2, TSPAN14, DCUN1D4, GMPS

Decreased expression (21):
GOLT1B, C2CD5, S100A8, KIF14, KIF20A, HACD3, MT2A, DNAJA3, HMG20B, SLC5A6, MT1X, HS2ST1, BASP1, RAI14, NUSAP1, RECQL, ASPM, CSRP1, WASHC4, SGK1, LRRC47
